Organism: Homo sapiens
Source: Enrichr library LINCS L1000 Chem Pert
Set type: genes differentially expressed after treatment with a drug or compound
Resource: https://clue.io/

Up-regulated or higher (172):
RLF, PPIG, MLF1, HBB, H4C8, MAP1LC3B, RAB11FIP1, GTF2B, SMAD7, KHDC4, JUN, DSE, DDIT4, DLK1, WIPF2, STAB1, NDRG1, IDS, DNAJB4, H2AC25, KLHL24, DUSP1, RYBP, MAFB, HIC2,
HBD, ZFP36, SLC6A8, PPBP, TSPAN7, MCL1, KAZN, H3C10, H2BC7, ADM, IER5, KLF6, OLFM1, PPP1R15A, ATP6V1D, MIR22HG, EIF1, HEXIM1, SPEN, TMT1A, H1-2, STC2, DNAJB9, H2BC12L, KRT6A,
H2AC6, TUFT1, H2BC21, EPHX1, ATF3, SST, IFI6, H2BC8, LRRFIP1, NR4A2, GNA15, PRNP, RRAGC, PDE2A, FAM53C, HBEGF, BEX4, BAMBI, TMBIM1, SRSF11, SERINC1, PPP1R3C, IFI27, MT1E, RETREG1,
KLHL21, DNAJB1, MICB, FOSL2, ACKR3, CALD1, VWF, TNFRSF10B, BHLHE40, FRMD4B, BRD2, ARPP19, RNF11, SFN, FKBP1B, CPE, RIT1, SLC25A36, CSTA, HERPUD1, DUSP14, H2BC9, TOB1, RBM25, LITAF,
FOXJ3, FOLR1, SPATA2L, MMP10, WDR47, KRT17, SNN, RIOK3, NXN, CYP4B1, PDGFA, SLC2A3, GSTT1, FOSB, SPRR1A, ABCB1, FOXO3, CSGALNACT2, AQP1, HMOX1, HSPA6, RPS6KB1, H2BC5, ELF1, NUP58,
SAT1, MN1, S100P, ZNF274, H2AC8, SCG5, PMAIP1, RSL1D1, RNMT, CLU, FRS2, CYLD, SOS1, HSPA1A, HCAR3, GSTM3, SPRR1B, TERF2IP, KRT16, TSC22D3, JUND, GADD45B, GLUL, SF1, DDIT3,
YPEL5, GPX3, SIK1, ELF4, KDM5A, APPBP2, LYZ, PALLD, TFPI, LARP6, BLVRB, PLEKHB2, KIF5C, MMP9, SELENOP, KLF10, SERPINB3, PFKFB3, YTHDF1, CDKN1A, IFITM1, PLEKHO2

Down-regulated or lower (152):
ACP6 AEBP1 AGR2 ALCAM AMDHD2 AMIGO2 ASF1B ASPM ATAD2 AURKA AURKB AZGP1 BRCA1 BUB1 CA12 CCNA2 CCNE2 CDC25A CDC25B CDCA3 CDK1 CENPA CENPE CEP15 CEP55
CHST2 CIT CKAP4 CLDN8 COL1A2 COL5A2 COL6A1 COL6A2 CX3CR1 DKK1 DLGAP5 DPYSL3 ECT2 EMG1 ETV1 FAM111A FANCI FEN1 FOXM1 FZD7 GALE GINS1 GTSE1 GYG1 HDAC6
HJURP HMGB1 HMGB2 HMMR HPGD IFI16 IL13RA2 INTS3 ITGA4 JADE2 JCHAIN KIF11 KIF14 KIF15 KIF18B KIF20A KIF23 KIF4A KRT15 LAMP5 LMNB2 LPXN LSM5 LTF LUM
LY96 MAD2L1 MCM3 MCM4 MCM7 MELK MKI67 MLPH MUC5B MYBL2 MYBPC1 MYOF NAV2 NCAPG NDC80 NEK2 NES NFE2L3 NNMT NRP1 NSMCE4A NT5E NVL OIP5 PBK
PDS5A PLPP2 POLE2 POP4 POP5 PPA2 PRC1 PRKDC PSMB8 PSMG1 PSRC1 RAD51AP1 RARRES1 RBMX RFC3 RFC5 RGS2 RNASEH2A RRM1 RRM2 SCGB2A2 SFRP1 SHCBP1 SLC26A2 SLC2A5
SLC5A6 SMC1A SMC2 SMC4 SORL1 SPC25 SPDEF SPDL1 SRSF7 STC1 SUCLG2 SYNCRIP SYT1 TACC3 TCN1 TMEM158 TNFRSF17 TOP2A TPBG TPX2 TSEN2 TSPAN8 TYMS YKT6 ZDHHC6
ZWILCH ZWINT

Gene set: LJP006 PC3 24H-PF-562271-10
